Silenced gene: ANP32D
Species: Homo sapiens
Database: CM4AI KOLF21J CRISPRi Gene Perturbation Atlas, Harmonizome

Up-regulated genes (220):
AADAC, ABI3BP, ADGRF5, ADGRG7, ADH1B, ANKRD2, ANKRD34A, ANO10, AQP7, ARHGAP30, ARMC2, ASB9, AVP, B4GALNT2, BBS5, BCL11B, BHLHA15, BIRC3, BTC, BTNL2, C11orf87, C19orf85, C2orf78, CA5A, CAP2,
CAPN6, CARD9, CASTOR2, CCDC170, CCDC28B, CCN5, CCNF, CCR3, CD79A, CDHR1, CETP, CGB3, CHAT, CHRNB2, CIMAP2, CIMIP2A, CNTF, COX7B2, CPLX4, CREB3L3, CSMD3, CXCL16, CYLC2, CYP2R1, DBR1,
DCST1, DCT, DEFB108B, DIAPH2, DKK2, DRD2, EXOG, F2RL2, FBXO16, FKBP4, FMO1, FOXC2, GATA5, GBP2, GBP6, GDPD3, GDPD4, GHITM, GJA10, GJC2, GLIPR1L2, GLP2R, GLYATL1B, GOLGA8M, GP1BB,
GPHRB, GPR22, GPR52, GPRASP3, GUCY1A1, H2BC11, HBG2, HCRTR1, HLF, IL16, IL2RA, IL7R, INSIG2, ISL2, ITGB2, ITGBL1, JAKMIP1, KCNC2, KCNE4, KCNV1, KLF7, LAMB4, LDHC, LEP, LOC728743,
LRRC63, LTB, LVRN, LY6K, MAEL, MAGEA12, MAP3K19, MC5R, MEPE, MMP20, MMRN1, MPL, MRC1, MS4A12, MTX3, MUC6, MYCL, MYH13, NAV1, NBPF14, NCKAP1L, NDUFV1, NHLRC1, NHLRC4, NOX1,
NPAS4, NPR3, NR1I3, NXPE1, OR5H2, OTOS, OXGR1, P2RY2, PAPOLB, PCP2, PGAM4, PGLYRP4, PHACTR4, PLA2G4E, PLCXD1, PLPP4, POLR1B, POLR2J3, PRAC1, PRAM1, PRR23A, PRRT2, PTGER2, QNG1, RANBP1,
RHBDD2, RHOD, RITA1, RLBP1, RPEL1, RPP21, RSPH10B2, RSPH4A, RTL9, RYR3, S100B, S100G, SCGN, SCN2B, SCRT2, SDSL, SH2B3, SH2D6, SIX3, SLC13A5, SLC25A30, SLC5A1, SLC5A11, SLC8A1, SLC9A1,
SLCO1B3, SMCO3, SMIM17, SNIP1, SNRPB, SOST, SOWAHA, SPACA1, SPATS1, SPEGNB, SPINK4, SPRN, SPRY1, SRP72, SST, STEAP4, STRN4, STT3B, SULT1C3, TBPL2, TEX101, TEX36, TIMP3, TMEM100, TMEM130,
TMEM150B, TMEM238L, TMEM270, TPBGL, TRIM15, TRIM60, TRIM62, TRIM7, TRIML1, TRPC5OS, UTP25, XCL1, ZC3H11B, ZNF101, ZNF134, ZNF280A, ZNF776, ZNF831, ZSCAN4, ZSCAN5B
